LJP009 HCC515 24H-BX-795-10
Homo sapiens, Enrichr library LINCS L1000 Chem Pert

Set type: genes differentially expressed after treatment with a drug or compound
Resource: https://clue.io/

Up-regulated or higher (101):
TNFAIP6, PLAT, DNAJC12, DDX3Y, IL6, TNFAIP3, TFPI, SERPINB1, MCL1, CDH11, LIMCH1, LIF, EPB41L3, PENK, FKBP14, EGR1, GCH1, C2CD2, CD55, KYNU, EGR3, HSPA13, CXCL3, BASP1, RPS4Y1,
HSD17B11, GAS1, CXCL1, DYNLT3, KDM5D, ATP2B1, CASP7, PIEZO2, CXCL2, CCL20, CXCL5, VCAM1, SGCB, ICAM1, SIK1, BIRC3, NR4A2, SFTPB, BAG2, TJP1, IER3, CYP4B1, CXCL13, CD59, GBP2,
ADAM28, TNFAIP2, BAMBI, TSPAN8, LAMC2, KDELR3, CXCL10, SGCE, CES1, SLC7A11, MAFF, SCG2, MAB21L2, SOD2, TCIM, EIF1AY, SFTPD, ME1, ELL2, FOXO4, POLD4, DUSP6, TNFRSF10B, PTGS2, MMP12,
LPAR1, LAMB3, CXCL6, SLC26A2, RELB, TNIP1, NFKB2, EGFL6, CXCL8, C4BPA, ALDH3A2, NFKBIA, TIMP3, PFKFB3, MIR22HG, IRF1, ABCG1, AREG, DUSP5, DCN, BTN3A3, NNMT, ISG20, GREM1, TRAF1,
SLC1A1

Down-regulated or lower (66):
- AHNAK2 (AHNAK nucleoprotein 2)
- ARL6IP1 (ARL6 interacting reticulophagy regulator 1)
- ASAP2 (ArfGAP with SH3 domain, ankyrin repeat and PH domain 2)
- ASPM (assembly factor for spindle microtubules)
- ASRGL1 (asparaginase and isoaspartyl peptidase 1)
- AUTS2 (activator of transcription and developmental regulator AUTS2)
- BIRC5 (baculoviral IAP repeat containing 5)
- CCND2 (cyclin D2)
- CD200 (CD200 molecule)
- CD24 (CD24 molecule)
- CDC42 (cell division cycle 42)
- CDCA8 (cell division cycle associated 8)
- CDH1 (cadherin 1)
- CDK1 (cyclin dependent kinase 1)
- CDKN2C (cyclin dependent kinase inhibitor 2C)
- CENPF (centromere protein F)
- CENPU (centromere protein U)
- CEP55 (centrosomal protein 55)
- COL15A1 (collagen type XV alpha 1 chain)
- CTSG (cathepsin G)
- DTL (denticleless E3 ubiquitin protein ligase adapter)
- EFEMP1 (EGF-like fibulin extracellular matrix protein 1)
- EZH2 (enhancer of zeste 2 polycomb repressive complex 2 subunit)
- FANCI (FA complementation group I)
- FGFR3 (fibroblast growth factor receptor 3)
- GINS1 (GINS complex subunit 1)
- GINS2 (GINS complex subunit 2)
- GPNMB (glycoprotein nmb)
- H4C3 (H4 clustered histone 3)
- HK1 (hexokinase 1)
- IDH2 (isocitrate dehydrogenase (NADP(+)) 2)
- ITGA6 (integrin subunit alpha 6)
- ITGB1BP1 (integrin subunit beta 1 binding protein 1)
- KANK1 (KN motif and ankyrin repeat domains 1)
- KIF15 (kinesin family member 15)
- KIF20A (kinesin family member 20A)
- KRT15 (keratin 15)
- LYZ (lysozyme)
- MATN2 (matrilin 2)
- MELK (maternal embryonic leucine zipper kinase)
- MYBL1 (MYB proto-oncogene like 1)
- MYO5C (myosin VC)
- MYOF (myoferlin)
- NEK2 (NIMA related kinase 2)
- NMU (neuromedin U)
- NUSAP1 (nucleolar and spindle associated protein 1)
- PALMD (palmdelphin)
- PBK (PDZ binding kinase)
- PLK1 (polo like kinase 1)
- POLE2 (DNA polymerase epsilon 2, accessory subunit)
- PRC1 (protein regulator of cytokinesis 1)
- PRKAR2B (protein kinase cAMP-dependent type II regulatory subunit beta)
- PROM1 (prominin 1)
- PRSS23 (serine protease 23)
- RRM2 (ribonucleotide reductase regulatory subunit M2)
- SFRP1 (secreted frizzled related protein 1)
- SMC1A (structural maintenance of chromosomes 1A)
- STMN1 (stathmin 1)
- TOP2A (DNA topoisomerase II alpha)
- TPX2 (TPX2 microtubule nucleation factor)
- TYMS (thymidylate synthetase)
- UBE2S (ubiquitin conjugating enzyme E2 S)
- UGT2B28 (UDP glucuronosyltransferase family 2 member B28)
- XIST (X inactive specific transcript)
- YKT6 (YKT6 vesicular SNARE protein)
- ZWINT (ZW10 interacting kinetochore protein)
